Organism: Homo sapiens
Source: Harmonizome dataset Tahoe Therapeutics Tahoe 100M Perturbation Atlas
Set type: drug perturbation
Association: gene-drug perturbation associations by differential expression of gene following drug perturbation
Measurement: gene expression by RNA-seq

Increased expression (100):
NKD1, ROBO1, MAN1A1, DOCK4, FAT1, SPTBN1, HS2ST1, NEDD4L, MYH9, CADM1, SLC2A3, HLF, EPAS1, SHB, TIMP2, CFB, MBNL3, CMIP, PHLDA1, KMT2C, CNKSR3, JARID2, SKAP2, P4HA1, TLE4,
PERP, FRK, ENAH, PPM1H, VEGFA, NFIA, RNF43, NCOR2, FOXP1, FOXN3, TCF7L2, EDA, SELENOP, PPARD, SERTAD2, SLC23A1, LMO7, CCDC88A, ZMIZ1, SERPINA5, ARL15, RPL3, MAP1B, NOS1AP, GLRX,
TTC3, PTEN, PGK1, ARL5B, FOXO3, TGM2, ZNRF3, SVIL, MAP4K4, PDE11A, HSPA12A, SMAD3, SPRED2, PUM1, ATP2B1, PFN1, CLIP2, ADD3, ITGA2, EEPD1, PCM1, DSPP, LCN2, TRAK1, SLC16A3,
STXBP4, DNMBP, SH3RF2, PKM, ANKH, SEPTIN9, GPHN, PKP4, C1D, MAGI3, EPB41L1, RANBP9, EPB41L2, SOX9, KRT8, SMAD5, B4GALT5, EML6, ABCB1, CRIM1, KAT6A, CARMIL1, NDRG1, PTBP3, SRRM2

Decreased expression (100):
IGF2 HSP90B1 SERPINE1 SERPINA1 HSPA5 DHRS2 AKAP12 ERRFI1 ARL6IP1 TPT1 SQSTM1 ACTG1 ARHGAP26 CAMTA1 NPAS2 FNDC3B CP LRMDA GPC6 LOC112694756 RBM39 CCL20 MT2A TM4SF1 RPLP1
RPS6 HSP90AA1 GAPDH PEG10 SLC38A2 RPL37A FBF1 DLC1 RPS8 MAGI2 SLC38A1 RPL11 SPAG9 SNTB1 GBE1 PEG3 IGFBP1 ZMYND8 APLP2 TFPI ITGAV FTL GNAS STAT1 STK17A
RALY RPL34 RERE RPS27A DCBLD2 TRIO AHSG RPL23 RPS24 CALR SERPINA3 TMEM123 ACSL4 SCD RPS3 TF TIMP1 RPL35A VPS54 ANKRD1 PLCB1 ATP10A RAI14 GCC2 RACK1
SLC20A1 ERO1A TFRC RPLP0 GK RPS12 A2M MAML2 SLC6A14 CANX SESTD1 EIF3A DNAH17 TNFSF14 KIDINS220 DNAJC5 RPL38 RPL12 CLU NAP1L1 ATRN HSP90AB1 PDCD11 NPR2 HNRNPH1

Set: Panobinostat_HepG2/C3A
Panobinostat perturbation in HepG2/C3A cell line (Tahoe Therapeutics)
